Organism: Rattus norvegicus
Source: Enrichr library DrugMatrix
Set type: genes differentially expressed in rat or human cells and tissues after a compound
Resource: https://ntp.niehs.nih.gov/drugmatrix/

Up-regulated or higher (284):
A2m, Aadat, Abcb11, Acaa2, Acox1, Acp3, Acss2, Acyp1, Adh1c, Adh4, Adora3, Agt, Ahcy, Ak3, Akap4, Akr1c14, Alas1, Aldh6a1, Ang, Aox1, Apoa1, Apoa2, Apoa5, Apoe, Apoo,
Araf, Arf4, Arg1, As3mt, Asgr1, Asgr2, Asic3, Atp5f1a, Atp5f1c, Atp5mc1, Atp5mf, Atp6v1f, Azgp1, Bach1, Banf1, Bkgd, C1qa, C1qb, C3, C4bpb, Capn15, Cbs, Ccl22, Cdo1, Cdv3l1,
Cfi, Chdh, Chpt1, Chst10, Clta, Cltc, Cmbl, Comt, Cox5a, Cp, Cpq, Cpt1a, Crot, Ctsh, Cxcl1, Cyb5a, Cyp1a2, Cyp2c11, Cyp2c6, Cyp3a18, Cyp3a23-3a1, Cyp4f6, Cyp7a1, Dapk1, Dazap1,
Decr1, Dnaja2, Dstn, Ece1, Eci3, Eef2k, Ehhadh, Emc3, Ephx1, Esd, Etfb, F10, Faap24, Fabp1, Fads1, Farsb, Fbp1, Fetub, Fgb, Fmo1, Fmo3, Fmo5, Ftcd, Fth1, Gabarap,
Gadd45a, Galnt2, Gamt, Gc, Gcgr, Gch1, Gchfr, Gdi2, Ghdc, Gjb1, Glod5, Glul, Glyatl2, Gne, Gsr, Gsta3, Gys2, Hadh, Hadhb, Hhex, Hibadh, Hmga2, Hmgb1, Hmgcr, Hprt1,
Hsd17b10, Hsd17b2, Hspa5, Hspa8, Ibsp, Icam1, Il6r, Immt, Inhbe, Inmt, Insig2, Irf2bpl, Ivns1abp, Kmt2b, Kti12, Lactb2, Lamtor1, Lamtor2, Ldha, Ldhal1, Lipc, LOC679725, Lrp11, Lrpprc, Lurap1l,
Mag, Manf, Marchf6, Mcee, Mcrip2, Med1, Mfsd2a, Mgat3, Mgp, Mgst1, Mmp2, Mrps35, Mrps5, Msmo1, Mtss1, Ndfip1, Ndufs2, Ndufs6, Nherf1, Ninj1, Nlgn2, Nlrp6, Nme2, Nptxr, Nr0b2,
Nr1h3, Nr1i2, Os9, Otc, Pabir1, Paics, Pcbp1, Pccb, Pck1, Pecr, Perp, Pet100, Pfkfb1, Pgk1, Plaat3, Pc, Pold4, Pon1, Pon2, Popdc2, Ppcs, Ppif, Ppp3cb, Prdx1, Proc,
Psma2, Psmb4, Ptgr1, Pts, Pxmp2, Pxmp4, Pyroxd2, Rab5if, Rack1, Rbp1, Rcl1, Rdh16, Retreg1, RGD1564906, RGD1565889, Rida, Rmdn3, Rnase4, Rnf139, Rpl10, Rpl12, Rpl29, Rpl32, Rpl35a, Rps15,
Rps17, Rps3a, Rps5, Rps7-ps20, Rps8, Rpsa, Rrbp1, Sar1b, Sc5d, Scn4a, Sdhb, Sdhd, Selenbp1, Serpina3m, Serpina3n, Serpind1, Sert1, Slc22a1, Slc25a3, Slc25a30, Slc37a4, Smad5, Smim14, Smpdl3a, Spp2,
Ssr2, Stard7, Stbd1, Suclg1, Sult1a1, Sult2a1, Syvn1, Tacr1, Tars1, Tgoln2, Tmbim6, Tmed2, Tmem150a, Tmt1a, Tp53i13, Tpt1, Trappc6a, Tsku, Tspan31, Ugdh, UGT1A6, Ugt2b15, Uqcrc2, Uqcrh, Urah,
Uso1, Vdac2, Vegfa, Vmp1, Vps26a, Vps51, Ybx1, Zfand6, Zfp354a

Down-regulated or lower (316):
Mrpl28, Igfbp3, Adipor2, Swi5, Slpi, Cyp2a2, Erp29, Pdia4, Adamts1, Slc40a1, Rbis, Dus1l, Hsd17b6, Rpp14, Usp3, Gda, Fkbp11, Apoc1, Sds, Snx24, Ube2l6, Tat, Tmed9, Zfp36l1, LOC685548,
Bckdhb, Col18a1, HSD3B, Ube2b, Tmed7, Tollip, Notch2, Puf60, Depp1, Papss2, Dram2, Tmem223, Scp2, Hrg, Mbl1, Sult1e1, Acadl, Hspe1, Cela1, Selenow, Kansl1l, Cul3, Cdc42, Uxt, Tubb4b,
Pitpnb, Naxe, Dnase1l3, Timm8a1, Nme3, Rnf10, Echs1, Ddc, Macrod1, Gnmt, Psma6, Reln, Cth, Dnpep, Ltap1, Tbce, Mrpl16, Rab11a, Yrdc, S100a16, G6pc1, SULT1C1, Kynu, Aph1a, Tmem50a,
Rdm1, Mvd, Churc1, Bzw1, Akr7a3, Sec11c, Cycs, St3gal6, Gbe1, Rcbtb2, Pah, Sub1, Ndufb11, Selenof, Tomm22, Ctdsp1, Haao, Sec11a, Rpl18, Acly, Gucy1b2, Diaph1, Psma4, Psmd4, Med25,
Isyna1, G0s2, Mrfap1, Gstm1, Rab38, Nipsnap1, Anp32a, Rbm25l1, Unc50, Stac3, Lamp1, Lamp2, Psmg1, Timm13, Dnajc12, Baat, Cideb, Mpc1, Cdc50a, Fbxo9, Nfe2l2, Ddx6, Clpx, Pnrc1, Mat1a,
Gldc, Gnb1, Slc27a2, Mrps7, Furin, Asns, Bsg, Gck, Cpb2, Agpat2, Tmem256, Desi2, Gsta2, Mpp1, Atp6ap2, Enpep, Herpud1, LOC120101643, Pip4p1, Clic2, Grpel1, Vtn, Ostf1, C4bpa, Mrpl15,
Gars1, Cops4, Creg1, CES5, Tbca, Pttg1ip, Slc22a18, Prdx4, Cox14, Hmgcs1, Mgat4b, Pmvk, RGD1565157, Fcna, Uqcc2, Cd99l2, Itm2c, Tor1aip1, Slc10a1, Sparcl1, Adtrp, Cdh1, Cxcl9, Nr1h4, Sod1,
Hsd3b7, Grhpr, Dnajc15, Mterf4, C13h1orf115, Ubl4a, Sephs2, Aif1, Cd74, Ndufs7, Snx3, H1f0, Nfib, Retsat, Cdh17, Tcea3, Acsl4, Plau, Psme4, Lias, Tspan12, Nudt21, Urod, Hexa, Myd88,
Mrps12, Acads, C18h18orf32, Serpina10, Mtarc2, Atp5mc2, Ncl-ps1, Cyp51, Klf9, Paxx, Fbxw5, Nit1, Isca2, Smpd1, Kctd6, Ndufb8, Dnajc24, Acp2, Ndufb10, Ubqln1, Snw1, Atp5mc3, Arhgef19, Hao2, Enpp1,
Ankrd13c, Tcp1, Gstt3, Cavin3, Use1, Txnip, C1h11orf58, Pdia5, Tnfrsf9, Selenop, Tmem176a, Lrp1, Npm1, Tsc22d1, Babam2, Washc3, Slc2a2, Cd1d1, Hacd2, Serpina3c, Tent2, Fam98a, Rarres2, Fasn, Pdia3,
Ppp2r1b, Plpp3, Psmd5, Tle5, Nedd8, Akr1c3, Dab2ip, Rps19, Phb2, Sparc, Larp7, Cyp2e1, Hacl1, C9, Znrf1, Pmpca, Fcgrt, Psme1, Rpl6, Tram1, Cbr4, Slc19a2, Akr1d1, Txn1, Pemt,
Ube2r2, Crem, Enpp2, Tyrobp, Carhsp1, Acsl1, Eef1b2, Cops9, Cd302, Rps10, Ca3, Psmb7, Sdf2l1, Bcap31, RT1-Da, Eif5, Csde1, Emc10, Emc2, Rpl23, Psma5, Cmc1, Acaa1b, Pigr, Mgmt,
Naxd, Cyp2c22, Csad, Tst, Tprg1l, Nudt16l1, Cisd1, Map2k5, Yipf1, Rbm8a, Egfr, Ppa1, Dpys, Psmb3, Fabp7, Ethe1

Set: Cisplatin-2 mg/kg in Saline-Rat-Liver-0.25d
